Idarubicin (hydrochloride)_NCI-H2347
Homo sapiens, Harmonizome dataset Tahoe Therapeutics Tahoe 100M Perturbation Atlas

Idarubicin (hydrochloride) perturbation in NCI-H2347 cell line (Tahoe Therapeutics)

Set type: drug perturbation
Association: gene-drug perturbation associations by differential expression of gene following drug perturbation
Measurement: gene expression by RNA-seq

Increased expression (100):
PABPC1, GAPDH, FTH1, BHLHE40, HSP90AB1, FTL, BRD2, GPRC5A, RPS6, PRRC2C, TSC22D2, EIF1, NPM1, RPS2, HSPA8, EZR, GOLGA4, RBM25, HNRNPA1, TMF1, PCBP2, EEF2, CCNL1, RAB11FIP1, ELL2,
CTNNB1, TXNIP, PPP1R15A, FAM13A, EGR1, HSPA5, WNK1, ELF3, MSN, EFNA5, PNN, ATP2B1, TPM3, PGAM4, MACC1, RTN4, SGMS2, VMP1, EEF1A1, RNF145, DTNA, YWHAG, EEF1G, ATF4, RPS12,
KTN1, PPARD, ATF3, HSP90AA1, HSPA9, GOLGB1, RND3, MAP4K5, RSRC2, FOS, STEAP4, JMY, HMGB2, CHD1, HNRNPDL, KHDRBS3, LOC102724023, ZNF292, USP53, PUM1, ERRFI1, MDM2, ABL2, WBP11, AKAP9,
DDIT4, KMT2E, JUN, DUSP5, SLC2A3, EIF3A, SRRM2, NAMPT, SRRM1, RBM39, CD55, VEGFA, FBXO32, BAZ2A, HNRNPC, POLR2B, GADD45B, DHX40, ZBTB38, EGLN1, UBE2B, ANKRD11, TMA7, LUC7L3, DUSP10

Decreased expression (100):
FN1, LPP, TMSB10, LAMC2, MBOAT2, ASPH, TMSB4X, ACTG1, TRIO, YWHAZ, TPT1, ERO1A, GRB10, AHNAK, NAV2, S100A6, ITGA2, ANXA2, ERBIN, CCND1, HNRNPA2B1, LIMCH1, KRT7, RPL35A, TPM4,
RAD21, PGK1, PDLIM5, NPEPPS, TBL1XR1, CD2AP, FNDC3B, CANX, HMGA1, LDHA, S100A10, ITGB1, ADAM9, OSBPL3, RPL23, IFI27, CAB39, ESYT2, POTEF, EPCAM, F3, RPS24, HIF1A, NDRG1, KRT8,
ZBTB20, PARP14, ARHGAP5, CTSB, PLEC, ENO1, ARHGAP29, ALCAM, MYL12A, IFI16, PJA2, DDX5, EIF4G2, PTMA, HNRNPU, TANC2, IQGAP1, PKM, TEAD1, VCL, AP3B1, RPL34, KRT18, RNF213, GNB1,
COPB2, HNRNPD, PTK2, LMO7, GNAS, PATJ, RALGPS2, TMEM123, ZSWIM6, AHNAK2, RBMS3, KCNQ5, NRIP1, RPLP1, OGA, ZNF217, MAML2, CRABP2, ABCA1, SMC4, PICALM, FAM3C, ANTXR2, CAP1, SPATS2L
